Organism: Homo sapiens
Source: Harmonizome dataset CMAP Signatures of Differentially Expressed Genes for Small Molecules
Set type: small molecule perturbation
Association: gene-small molecule associations by differential expression of gene following small molecule perturbation
Measurement: gene expression by microarray

Increased expression (100):
CELF3, ASIC2, PLCH1, MYCL, GNG7, TTC38, TGM2, CYBB, ICAM1, SWAP70, SRCAP, DEPP1, SLC2A5, SLC12A4, LRRC17, TAF6L, SLC7A8, LDHB, IFT27, PNMT, A4GNT, ERP44, MBD2, ADGRA2, PCDHB11,
PQBP1, STAT4, SLC45A2, ENPP2, NFIX, C4BPA, DOK5, ACADS, CD84, CTSZ, CAPN2, TOP3B, HRG, RPL23AP32, PPP5C, TREM2, PMS2P3, SHANK2, FCN1, PLK3, LOC157562, ATXN7L1, ITPR2, MLXIPL, FUT6,
SLC43A3, CNOT2, TAPBP, SLC12A3, HIC2, C1orf54, COMT, TIMP3, EDN1, SNTA1, PTPRJ, N4BP2L2-IT2, RALGAPA1, PRAMEF11, CDK18, SLC11A1, GM2A, SYNGR4, F11, PKNOX2, VAMP1, FBXW10B, SLC30A3, PSD3, CLCA3P,
COL13A1, PDE4C, FBXO2, SH2D2A, GRIK5, CHST1, SIPA1, CEP41, MLANA, CSF2, CTSF, MAPK8, HYAL1, GLB1L, CHRNE, EMID1, PSG11, ZNF154, LILRA6, RHOBTB2, POM121L2, SLC15A1, CCDC87, SMAD1, ERMAP

Decreased expression (98):
ZNF701, LY6G6C, CDADC1, TMEM121, PCDHB13, AFAP1, ERCC5, NPY5R, DNAJC28, LENEP, RAPSN, SCAI, IPO8, KCTD7, MXD3, TLN1, GMEB1, SLC17A2, HAMP, ZNF551, SLC20A2, PLEKHG6, SIGLEC15, IFT54, TSC22D4,
DUSP8, PPT2, PLEKHA6, DSPP, ETNK2, CTNNBIP1, GABRR2, IGFBP6, DUSP9, KBTBD11, OLFML2A, USP18, WDR62, SGTA, CTDP1, PDK4, SEMA6D, PCDHGB5, RIPK1, H2BC11, CD82, OAS3, HDAC11, KPNA5, SULT1B1,
BTF3P12, MCOLN1, HOXB2, IFNA14, POLL, RNF2, GPRIN2, OSMR, ERN2, CHST7, PDE6B, ZNF480, SCGB2A2, NIPAL2, DOCK4, TAOK1, PCDHA6, LHX6, TANC2, H3C2, IRF2BP1, B9D2, VPS54, RCAN3, PCOTH,
TRIM36, INO80D, IRF7, MAB21L4, BCL11B, NME5, JMJD4, IL4R, HOOK1, GNL3LP1, PTPRCAP, SLC67A1-AS, XYLT2, RPGR, TICAM1, FAM30A, GUSBP3, NXPH4, PRPH, RP2, SLC12A5, SLC8B1, RASSF8

Set: trioxysalen-6078
